CPC014 PC3 24H-gr-109-10.0
Homo sapiens, Enrichr library LINCS L1000 Chem Pert

Set type: genes differentially expressed after treatment with a drug or compound
Resource: https://clue.io/

Up-regulated or higher (58):
- ADAMTS7 (ADAM metallopeptidase with thrombospondin type 1 motif 7)
- APEH (acylaminoacyl-peptide hydrolase)
- APMAP (adipocyte plasma membrane associated protein)
- ARHGAP29 (Rho GTPase activating protein 29)
- ATG9A (autophagy related 9A)
- ATOSB (atos homolog B)
- BAP1 (BRCA1 associated deubiquitinase 1)
- BIN1 (bridging integrator 1)
- C11orf71 (chromosome 11 open reading frame 71)
- C1orf116 (chromosome 1 open reading frame 116)
- CALU (calumenin)
- CCDC59 (coiled-coil domain containing 59)
- CCL5 (C-C motif chemokine ligand 5)
- CCND2 (cyclin D2)
- CDC14B (cell division cycle 14B)
- CDKN1C (cyclin dependent kinase inhibitor 1C)
- CEP104 (centrosomal protein 104)
- DYRK2 (dual specificity tyrosine phosphorylation regulated kinase 2)
- DYSF (dysferlin)
- EI24 (EI24 autophagy associated transmembrane protein)
- ELF5 (E74 like ETS transcription factor 5)
- EMC7 (ER membrane protein complex subunit 7)
- ENPP1 (ectonucleotide pyrophosphatase/phosphodiesterase 1)
- EZH2 (enhancer of zeste 2 polycomb repressive complex 2 subunit)
- FAM174C (family with sequence similarity 174 member C)
- H2BC4 (H2B clustered histone 4)
- HEMK1 (HemK methyltransferase 1, mitochondrial release factors N(5)-glutamine)
- HLA-DRA (major histocompatibility complex, class II, DR alpha)
- HOMER2 (homer scaffold protein 2)
- HOXA10 (homeobox A10)
- HTATSF1 (HIV-1 Tat specific factor 1)
- IFNA2 (interferon alpha 2)
- IL16 (interleukin 16)
- KCNA2 (potassium voltage-gated channel subfamily A member 2)
- KDM4A (lysine demethylase 4A)
- KIF5C (kinesin family member 5C)
- LY75 (lymphocyte antigen 75)
- NOS3 (nitric oxide synthase 3)
- NPC1 (NPC intracellular cholesterol transporter 1)
- NPEPL1 (aminopeptidase like 1)
- ODR4 (odr-4 GPCR localization factor homolog)
- P4HA2 (prolyl 4-hydroxylase subunit alpha 2)
- PNP (purine nucleoside phosphorylase)
- PRCP (prolylcarboxypeptidase)
- RAD50 (RAD50 double strand break repair protein)
- RASA1 (RAS p21 protein activator 1)
- REEP4 (receptor accessory protein 4)
- RPA1 (replication protein A1)
- SMC1A (structural maintenance of chromosomes 1A)
- SOX11 (SRY-box transcription factor 11)
- SYK (spleen associated tyrosine kinase)
- SZRD1 (SUZ RNA binding domain containing 1)
- TAF1A (TATA-box binding protein associated factor, RNA polymerase I subunit A)
- TAF6 (TATA-box binding protein associated factor 6)
- TMEM230 (transmembrane protein 230)
- UBQLN2 (ubiquilin 2)
- URI1 (URI1 prefoldin like chaperone)
- XPO7 (exportin 7)

Down-regulated or lower (39):
ADAM17 ALDH6A1 ANKRD2 AP3D1 ARL3 ATP11B BFSP2 BRD4 C2orf68 C2orf72 CCDC25 CCND1 CDH8 CEP135 CLASP2 CLCN4 DBR1 EFR3B ELP4 EVA1B FGFR3 FRS2 GALK2 GAPDH GHR
GPATCH8 HSPH1 IPPK IVD KDELR2 KLHL27 MAPKAPK2 MTCL1 OXCT1 PHGDH PLA2G2E RETREG2 SATB1 TOP2A
